Organism: Homo sapiens
Source: Enrichr library LINCS L1000 Chem Pert
Set type: genes differentially expressed after treatment with a drug or compound
Resource: https://clue.io/

Up-regulated or higher (43):
COL8A1 ABAT HSD17B11 CROCC ERLIN1 AP2S1 AURKA UBQLN2 ZBTB35 FBXL12 DHRS2 CNTN1 TMCO1 C5 DCAF10 ASRGL1 FOXRED2 CCL25 SQOR TRIM13 HHEX CAT AKR1C1 CDHR1 GULP1
KIF5C SLC27A3 COL8A2 GREM2 DUS2 SIRT5 SOX11 BTF3P11 ANP32A CDH3 JUN ADH5 C2CD5 RPIA MTDH MNAT1 GRID2 PSMC6

Down-regulated or lower (73):
NALF2, ATN1, PSMD10, AOX1, MTF2, STK38, DNTTIP2, SGF29, CDC16, BCAP29, DNAJC6, ZNF274, EED, XK, HLA-DMA, ARFGAP1, ASGR1, CACNB1, PVR, BCKDHB, CDC14A, HBB, CEP68, AAK1, PVALB,
NR2E3, TUBB6, SUB1, TRAPPC13, ARHGAP33, ADI1, BCL2, PTGDR, DBR1, CACNA1I, APOA1, ZFAND5, FAM135A, EIF5A, GPLD1, CAPRIN1, TIMCC, AHCYL2, FGFR3, CAPN1, CLU, PTPN13, TBC1D1, WASF3, NRIP3,
ZNF10, TDRD3, TFPI, COMMD8, ATP2A3, ENSA, SERPINA6, HUNK, AOAH, CLEC7A, ETF1, HUS1, ALOX5AP, IQGAP1, ATP5MJ, BHMT2, PPID, ABCC5, ARHGAP32, CCHCR1, IQCH, TEAD3, MIA2

Set: CPC006 HCC515 6H-ro 28-1675 ?-160.0
